Organism: Homo sapiens
Source: Harmonizome dataset NIBR DRUG-seq U2OS MoA Box Gene Expression Profiles
Set type: drug perturbation
Association: gene-drug perturbation associations by differential expression of gene following drug perturbation
Measurement: gene expression by RNA-seq

Increased expression (30):
MYL6, RPS16, RPLP1, RPS12, ANXA2, RPS28, RPS21, RPS13, RPS17, RPL27A, RPLP2, RPL27, RPS29, RPS11, PCLAF, PSMB2, ATP5F1E, UQCRQ, RPL35, UBE2C, RPL38, LGALS1, C20orf141, MRPL52, DYNLL1,
ROMO1, RPS27A, RPS3A, RPS23, SNRPD2

Decreased expression (20):
- SCRIB (scribble planar cell polarity protein)
- FTL (ferritin light chain)
- USB1 (U6 snRNA biogenesis phosphodiesterase 1)
- TK1 (thymidine kinase 1)
- PPP1CA (protein phosphatase 1 catalytic subunit alpha)
- P4HB (prolyl 4-hydroxylase subunit beta)
- GAS2L1 (growth arrest specific 2 like 1)
- FLNA (filamin A)
- GRN (granulin precursor)
- ALAS1 (5'-aminolevulinate synthase 1)
- VPS37C (VPS37C subunit of ESCRT-I)
- MAF1 (MAF1 negative regulator of RNA polymerase III)
- ARVCF (ARVCF delta catenin family member)
- NCLN (nicalin)
- MYBL2 (MYB proto-oncogene like 2)
- FKBP4 (FKBP prolyl isomerase 4)
- NSDHL (NAD(P) dependent 3-beta-hydroxysteroid dehydrogenase NSDHL)
- PLOD1 (procollagen-lysine,2-oxoglutarate 5-dioxygenase 1)
- DGCR6L (DiGeorge syndrome critical region gene 6 like)
- PKM (pyruvate kinase M1/2)

Set: AA-76-VE74_0.01uM
Dose=0.01uM, SK&F 105809, Lipoxygenase Inhibitors;Cyclooxygenase (COX) Inhibitors;Non-Steroidal Antiinflammatory Drugs targeting ALOX5, PTGS1, PTGS2 (Novartis, 129725)
Link: https://pubchem.ncbi.nlm.nih.gov/compound/129725
